Set: GUSB
Species: Homo sapiens
Database: Harmonizome dataset CM4AI KOLF21J CRISPRi Gene Perturbation Atlas
Description: glucuronidase, beta. This gene encodes a hydrolase that degrades glycosaminoglycans, including heparan sulfate, dermatan sulfate, and chondroitin-4,6-sulfate. The enzyme forms a homotetramer that is localized to the lysosome. Mutations in this gene result in mucopolysaccharidosis type VII. Alternative splicing results in multiple transcript variants. There are many pseudogenes of this locus in the human genome.[provided by RefSeq, May 2014] (NCBI Entrez Gene Database, 2990)
Set type: gene perturbation
Association: gene-gene perturbation associations by differential expression of gene A following perturbation of gene B
Measurement: gene expression by RNA-seq

Increased expression (208):
DCDC2B DES CSRP3 CPLX1 GRIA2 TNFRSF6B HRG SAMD11 GSTT2 ARHGAP36 LIMS2 NOTCH2NLB MUC13 ASGR2 ESPNL CLEC4G CNTN6 GAD1 VPS8 SIRPB1 BLK TM4SF1 MBLAC1 PCDHB6 SLC6A4
USP20 MS4A4E MS4A4A XAF1 PGAM4 MGAM2 PDYN OR10A4 OR10A2 TKTL1 SOWAHB ADAT3 WNT8B PTK6 BFSP2 IL2RA TAS2R13 IL17B OR2AJ1 NOTUM SLC15A4 NPY5R MFAP4 FBLN7 TRIM74
GFI1 DNASE2 RFPL3 OLIG2 ARID3C NHERF4 SCEL CXCL13 SPATA31C1 ADRB3 TREX2 TMEM40 KHDC1L HTR3C SYT15 GPX6 ROPN1B IQCN JHY H1-8 CLXN GGTA1 H3-5 SQOR ERVW-1
GBP3 WASL-DT SIX6 TBX4 ELAVL4 CYP26C1 NRN1 MS4A6E HNF4A ZNF322 SRPX2 GPR75 PCDHB11 OAS2 KLHL33 MIA NHLRC4 LIX1 C3orf80 DAO NXPE1 VIT PCDHB10 DMP1 FOLR1
SAMD5 CCL27 NPPA MORC1 HSPB7 BCL2L15 RUFY4 CD28 FZD1 PSPC1 POU3F3 PFN4 POTEF CHRM4 ORM1 MYADML2 CHRM1 RNF222 AKR1B10 RFPL1 CHRNA2 CATIP ZNF672 P2RX6 CHI3L1
KCNN4 TAT IRGM TRIM55 HUS1B ZGLP1 OAZ3 OTC OR14J1 PENK POF1B AHDC1 GPBAR1 CLCA2 SPACA5 VMO1 IRX4 ANKRD30A AREG SPACA3 ZC2HC1B GALP WFDC13 SPDEF CYP4B1
PODN SMCO3 GOLGA8T SLC10A6 ITGAD LVRN PITX2 SLC17A3 SLC34A1 ADRA1B SPNS3 NMBR ASAH2 TMEM86B APOL1 SDSL ANXA8 FOXG1 POU4F2 TSPYL4 TCEAL4 KLK5 ABCB1 DPYD GPHA2
CSF1 BHMT DNAJB4 KCTD11 CEP19 SGMS2 RPL6 NEK1 PLXNA4 UBQLNL DRAP1 TLDC2 NOTO EFL1 IDH2 IKBKE FGFBP3 HCST FOXO4 ZNF66 KIAA0408 DMWD MFSD11 ZNF432 MKNK1
C12orf43 MRPL14 DPH3 ARNT2 MYPOP ESS2 FADS3 SLC67A2

Decreased expression (95):
- MITF (melanocyte inducing transcription factor)
- SHISAL2A (shisa like 2A)
- PCDHB15 (protocadherin beta 15)
- CNGA4 (cyclic nucleotide gated channel subunit alpha 4)
- SLITRK3 (SLIT and NTRK like family member 3)
- CALCR (calcitonin receptor)
- ZNF692 (zinc finger protein 692)
- HEATR5B (HEAT repeat containing 5B)
- CRTC2 (CREB regulated transcription coactivator 2)
- NMD3 (NMD3 ribosome export adaptor)
- OVCH2 (ovochymase 2)
- CCDC63 (coiled-coil domain containing 63)
- PDGFRA (platelet derived growth factor receptor alpha)
- SUSD2 (sushi domain containing 2)
- TYW1B (tRNA-yW synthesizing protein 1 homolog B)
- RASSF3 (Ras association domain family member 3)
- RRH (retinal pigment epithelium-derived rhodopsin homolog)
- GPN2 (GPN-loop GTPase 2)
- PRRT1 (proline rich transmembrane protein 1)
- FKBP10 (FKBP prolyl isomerase 10)
- GBX1 (gastrulation brain homeobox 1)
- PLA2G2A (phospholipase A2 group IIA)
- NODAL (nodal growth differentiation factor)
- KCTD10 (potassium channel tetramerization domain containing 10)
- CKMT1A (creatine kinase, mitochondrial 1A)
- LAMA4 (laminin subunit alpha 4)
- TMEM170B (transmembrane protein 170B)
- CXCL2 (C-X-C motif chemokine ligand 2)
- PTGER4 (prostaglandin E receptor 4)
- KLHL31 (kelch like family member 31)
- GABRB2 (gamma-aminobutyric acid type A receptor subunit beta2)
- SMIM45 (small integral membrane protein 45)
- CLCN1 (chloride voltage-gated channel 1)
- HLA-DPA1 (major histocompatibility complex, class II, DP alpha 1)
- TMC2 (transmembrane channel like 2)
- DDTL (D-dopachrome tautomerase like)
- ERVFRD-1 (endogenous retrovirus group FRD member 1, envelope)
- PLEK2 (pleckstrin 2)
- KCNMB1 (potassium calcium-activated channel subfamily M regulatory beta subunit 1)
- LY6L (lymphocyte antigen 6 family member L)
- SLC35D3 (solute carrier family 35 member D3)
- APOBEC3H (apolipoprotein B mRNA editing enzyme catalytic subunit 3H)
- SLC22A14 (solute carrier family 22 member 14)
- ACTL8 (actin like 8)
- CBLIF (cobalamin binding intrinsic factor)
- ECM1 (extracellular matrix protein 1)
- LMOD2 (leiomodin 2)
- TRHR (thyrotropin releasing hormone receptor)
- CDC20B (cell division cycle 20B)
- FNDC8 (fibronectin type III domain containing 8)
- AKR1B15 (aldo-keto reductase family 1 member B15)
- B4GALNT1 (beta-1,4-N-acetyl-galactosaminyltransferase 1)
- COL11A2 (collagen type XI alpha 2 chain)
- INSM1 (INSM transcriptional repressor 1)
- TGM2 (transglutaminase 2)
- TNMD (tenomodulin)
- ARFGEF3 (ARFGEF family member 3)
- TMEM107 (transmembrane protein 107)
- PHKA2 (phosphorylase kinase regulatory subunit alpha 2)
- JUNB (JunB proto-oncogene, AP-1 transcription factor subunit)
- KCTD21 (potassium channel tetramerization domain containing 21)
- IKZF5 (IKAROS family zinc finger 5)
- CHST13 (carbohydrate sulfotransferase 13)
- INSYN1 (inhibitory synaptic factor 1)
- KDM4A (lysine demethylase 4A)
- IGHMBP2 (immunoglobulin mu DNA binding protein 2)
- SYNCRIP (synaptotagmin binding cytoplasmic RNA interacting protein)
- NPAS3 (neuronal PAS domain protein 3)
- FAM204A (family with sequence similarity 204 member A)
- ZNF362 (zinc finger protein 362)
- MLANA (melan-A)
- TP53I3 (tumor protein p53 inducible protein 3)
- SEZ6L (seizure related 6 homolog like)
- YBX2 (Y-box binding protein 2)
- ZNF169 (zinc finger protein 169)
- ARRDC2 (arrestin domain containing 2)
- MRPS14 (mitochondrial ribosomal protein S14)
- NENF (neudesin neurotrophic factor)
- ALDH5A1 (aldehyde dehydrogenase 5 family member A1)
- LPIN3 (lipin 3)
- IL4I1 (interleukin 4 induced 1)
- ARHGDIG (Rho GDP dissociation inhibitor gamma)
- TGFBI (transforming growth factor beta induced)
- TRPC3 (transient receptor potential cation channel subfamily C member 3)
- ZNF491 (zinc finger protein 491)
- MST1R (macrophage stimulating 1 receptor)
- DOCK1 (dedicator of cytokinesis 1)
- SRP72 (signal recognition particle 72)
- ENOPH1 (enolase-phosphatase 1)
- MRPL19 (mitochondrial ribosomal protein L19)
- DYNC2I1 (dynein 2 intermediate chain 1)
- IDH3B (isocitrate dehydrogenase (NAD(+)) 3 non-catalytic subunit beta)
- HTR1D (5-hydroxytryptamine receptor 1D)
- SMG6 (SMG6 nonsense mediated mRNA decay factor)
- CD164L2 (CD164 molecule like 2)
